Topotecan (hydrochloride)_C32
Homo sapiens, Harmonizome dataset Tahoe Therapeutics Tahoe 100M Perturbation Atlas

Topotecan (hydrochloride) perturbation in C32 cell line (Tahoe Therapeutics)

Set type: drug perturbation
Association: gene-drug perturbation associations by differential expression of gene following drug perturbation
Measurement: gene expression by RNA-seq

Increased expression (100):
- CD109 (CD109 molecule)
- FN1 (fibronectin 1)
- MDM2 (MDM2 proto-oncogene)
- CDC73 (cell division cycle 73)
- NAMPT (nicotinamide phosphoribosyltransferase)
- KMT2E (lysine methyltransferase 2E (inactive))
- KMT2C (lysine methyltransferase 2C)
- BHLHE40 (basic helix-loop-helix family member e40)
- WSB1 (WD repeat and SOCS box containing 1)
- FYN (FYN proto-oncogene, Src family tyrosine kinase)
- PTTG1IP (PTTG1 interacting protein)
- EGLN1 (egl-9 family hypoxia inducible factor 1)
- WDR43 (WD repeat domain 43)
- FMNL2 (formin like 2)
- AKAP12 (A-kinase anchoring protein 12)
- RNF145 (ring finger protein 145)
- DDIT4 (DNA damage inducible transcript 4)
- HELZ (helicase with zinc finger)
- NUP58 (nucleoporin 58)
- GDF15 (growth differentiation factor 15)
- ZNF292 (zinc finger protein 292)
- KIRREL1 (kirre like nephrin family adhesion molecule 1)
- HILPDA (hypoxia inducible lipid droplet associated)
- PPFIA4 (PPFI scaffold protein A4)
- TPR (translocated promoter region, nuclear basket protein)
- RBMS3 (RNA binding motif single stranded interacting protein 3)
- CALR (calreticulin)
- HIF1A (hypoxia inducible factor 1 subunit alpha)
- PFKFB4 (6-phosphofructo-2-kinase/fructose-2,6-biphosphatase 4)
- RPS12 (ribosomal protein S12)
- CHSY1 (chondroitin sulfate synthase 1)
- SRRM2 (serine/arginine repetitive matrix 2)
- FBXO7 (F-box protein 7)
- VEGFA (vascular endothelial growth factor A)
- IGF1R (insulin like growth factor 1 receptor)
- PHF21A (PHD finger protein 21A)
- ITPR1 (inositol 1,4,5-trisphosphate receptor type 1)
- ADM (adrenomedullin)
- PPME1 (protein phosphatase methylesterase 1)
- VGF (VGF nerve growth factor inducible)
- PTK2 (protein tyrosine kinase 2)
- NEDD4L (NEDD4 like E3 ubiquitin protein ligase)
- P4HA1 (prolyl 4-hydroxylase subunit alpha 1)
- SETD5 (SET domain containing 5)
- FIP1L1 (factor interacting with PAPOLA and CPSF1)
- ESYT2 (extended synaptotagmin 2)
- SMAD3 (SMAD family member 3)
- SREK1 (splicing regulatory glutamic acid and lysine rich protein 1)
- BTAF1 (B-TFIID TATA-box binding protein associated factor 1)
- GOLGA4 (golgin A4)
- FNDC3B (fibronectin type III domain containing 3B)
- PTMA (prothymosin alpha)
- PLA2G4A (phospholipase A2 group IVA)
- BRWD1 (bromodomain and WD repeat domain containing 1)
- PKM (pyruvate kinase M1/2)
- IGFBP3 (insulin like growth factor binding protein 3)
- DCT (dopachrome tautomerase)
- REV3L (REV3 like, DNA directed polymerase zeta catalytic subunit)
- INPP4B (inositol polyphosphate-4-phosphatase type II B)
- FOSL1 (FOS like 1, AP-1 transcription factor subunit)
- RPS19 (ribosomal protein S19)
- RPL37A (ribosomal protein L37a)
- BNIP3 (BCL2 interacting protein 3)
- RBM33 (RNA binding motif protein 33)
- PDK3 (pyruvate dehydrogenase kinase 3)
- LUC7L2 (LUC7 like 2, pre-mRNA splicing factor)
- CABIN1 (calcineurin binding protein 1)
- DHX15 (DEAH-box helicase 15)
- DYRK1A (dual specificity tyrosine phosphorylation regulated kinase 1A)
- HOMER1 (homer scaffold protein 1)
- RPL17-C18orf32 (RPL17-C18orf32 readthrough)
- HNRNPU (heterogeneous nuclear ribonucleoprotein U)
- NT5C3A (5'-nucleotidase, cytosolic IIIA)
- ACSL3 (acyl-CoA synthetase long chain family member 3)
- EEF2 (eukaryotic translation elongation factor 2)
- TAF15 (TATA-box binding protein associated factor 15)
- PIK3C3 (phosphatidylinositol 3-kinase catalytic subunit type 3)
- POM121 (POM121 transmembrane nucleoporin)
- EIF4H (eukaryotic translation initiation factor 4H)
- PPP1R15A (protein phosphatase 1 regulatory subunit 15A)
- GBE1 (1,4-alpha-glucan branching enzyme 1)
- MKRN1 (makorin ring finger protein 1)
- ZC3H7A (zinc finger CCCH-type containing 7A)
- ARL8B (ARF like GTPase 8B)
- TAC4 (tachykinin precursor 4)
- FBXO42 (F-box protein 42)
- ETS1 (ETS proto-oncogene 1, transcription factor)
- PNISR (PNN interacting serine and arginine rich protein)
- NAV2 (neuron navigator 2)
- CADM1 (cell adhesion molecule 1)
- WAC (WW domain containing adaptor with coiled-coil)
- NPEPPS (aminopeptidase puromycin sensitive)
- LNPK (lunapark, ER junction formation factor)
- RPS8 (ribosomal protein S8)
- UBE2O (ubiquitin conjugating enzyme E2 O)
- HNRNPH1 (heterogeneous nuclear ribonucleoprotein H1)
- DENND1A (DENN domain containing 1A)
- RCOR1 (REST corepressor 1)
- RAB8B (RAB8B, member RAS oncogene family)
- ANKRD36 (ankyrin repeat domain 36)

Decreased expression (100):
- GAPDH (glyceraldehyde-3-phosphate dehydrogenase)
- IFI16 (interferon gamma inducible protein 16)
- SERPINE2 (serpin family E member 2)
- FMN1 (formin 1)
- GPC6 (glypican 6)
- LOC112694756 (uncharaterized LOC112694756)
- ZBTB20 (zinc finger and BTB domain containing 20)
- DCBLD2 (discoidin, CUB and LCCL domain containing 2)
- POTEF (POTE ankyrin domain family member F)
- NPC1 (NPC intracellular cholesterol transporter 1)
- PHLDA1 (pleckstrin homology like domain family A member 1)
- MAGI2 (membrane associated guanylate kinase, WW and PDZ domain containing 2)
- EGR1 (early growth response 1)
- COL19A1 (collagen type XIX alpha 1 chain)
- PABPC1 (poly(A) binding protein cytoplasmic 1)
- PITPNC1 (phosphatidylinositol transfer protein cytoplasmic 1)
- A2M (alpha-2-macroglobulin)
- TAGLN2 (transgelin 2)
- ICAM1 (intercellular adhesion molecule 1)
- VCL (vinculin)
- ITPR2 (inositol 1,4,5-trisphosphate receptor type 2)
- TNNC1 (troponin C1, slow skeletal and cardiac type)
- EGLN3 (egl-9 family hypoxia inducible factor 3)
- TMTC2 (transmembrane O-mannosyltransferase targeting cadherins 2)
- WWTR1 (WW domain containing transcription regulator 1)
- CENPF (centromere protein F)
- S100A6 (S100 calcium binding protein A6)
- NCOA7 (nuclear receptor coactivator 7)
- PDIA3 (protein disulfide isomerase family A member 3)
- CLIC4 (CLIC family member 4)
- VIM (vimentin)
- TSC22D1 (TSC22 domain family member 1)
- HSP90B1 (heat shock protein 90 beta family member 1)
- STAT1 (signal transducer and activator of transcription 1)
- TPM4 (tropomyosin 4)
- SERPINA3 (serpin family A member 3)
- SEMA3A (semaphorin 3A)
- GNAQ (G protein subunit alpha q)
- IMMP2L (inner mitochondrial membrane peptidase subunit 2)
- CPED1 (cadherin like and PC-esterase domain containing 1)
- ACTN1 (actinin alpha 1)
- ENO1 (enolase 1)
- HSPA5 (heat shock protein family A (Hsp70) member 5)
- ATF6 (activating transcription factor 6)
- PHC2 (polyhomeotic homolog 2)
- SCD (stearoyl-CoA desaturase)
- FOS (Fos proto-oncogene, AP-1 transcription factor subunit)
- ANKRD28 (ankyrin repeat domain 28)
- ARL6IP1 (ARL6 interacting reticulophagy regulator 1)
- ANKIB1 (ankyrin repeat and IBR domain containing 1)
- OSMR (oncostatin M receptor)
- NPAS2 (neuronal PAS domain protein 2)
- PPFIBP1 (PPFIB scaffold protein 1)
- PDE4D (phosphodiesterase 4D)
- LDHA (lactate dehydrogenase A)
- MT2A (metallothionein 2A)
- AFF4 (ALF transcription elongation factor 4)
- MITF (melanocyte inducing transcription factor)
- TCF12 (transcription factor 12)
- LOC102724023 (glutamine amidotransferase class 1 domain containing 3B)
- NRP2 (neuropilin 2)
- POLR2A (RNA polymerase II subunit A)
- MACROD2 (mono-ADP ribosylhydrolase 2)
- SRPK2 (SRSF protein kinase 2)
- CAMSAP2 (calmodulin regulated spectrin associated protein family member 2)
- RERE (arginine-glutamic acid dipeptide repeats)
- BRD2 (bromodomain containing 2)
- IGF2BP3 (insulin like growth factor 2 mRNA binding protein 3)
- FRMD4A (FERM domain containing 4A)
- DPYD (dihydropyrimidine dehydrogenase)
- MYO1E (myosin IE)
- CALD1 (caldesmon 1)
- PTGS2 (prostaglandin-endoperoxide synthase 2)
- ZBTB38 (zinc finger and BTB domain containing 38)
- CEMIP2 (cell migration inducing hyaluronidase 2)
- VPS13B (vacuolar protein sorting 13 homolog B)
- ZSWIM6 (zinc finger SWIM-type containing 6)
- PI15 (peptidase inhibitor 15)
- ADNP (activity dependent neuroprotector homeobox)
- PTPN12 (protein tyrosine phosphatase non-receptor type 12)
- TMSB10 (thymosin beta 10)
- IFITM1 (interferon induced transmembrane protein 1)
- IFRD1 (interferon related developmental regulator 1)
- NAV1 (neuron navigator 1)
- RO60 (Ro60, Y RNA binding protein)
- NAV3 (neuron navigator 3)
- NHSL1 (NHS like 1)
- AHCYL2 (adenosylhomocysteinase like 2)
- LAMB1 (laminin subunit beta 1)
- PDLIM5 (PDZ and LIM domain 5)
- ATP2B4 (ATPase plasma membrane Ca2+ transporting 4)
- RHOJ (ras homolog family member J)
- ZNF644 (zinc finger protein 644)
- ATXN7L1 (ataxin 7 like 1)
- IFI6 (interferon alpha inducible protein 6)
- UBC (ubiquitin C)
- CAV1 (caveolin 1)
- AHNAK (AHNAK nucleoprotein)
- ARL15 (ARF like GTPase 15)
- EIF2AK2 (eukaryotic translation initiation factor 2 alpha kinase 2)
